Organism: Homo sapiens
Source: Enrichr library LINCS L1000 Chem Pert
Set type: genes differentially expressed after treatment with a drug or compound
Resource: https://clue.io/

Up-regulated or higher (25):
CHMP1B, IL17RC, CREBZF, PMP22, FGF14, ASMT, ALDH18A1, MNAT1, GHRHR, RNF34, INVS, ATP2B2, NR2F6, ITGB3, SSBP2, GABRB3, CCR9, TRPM3, GLI2, ANGPT2, NPBWR2, ST3GAL5, ANK1, CASP1, TADA3

Down-regulated or lower (20):
- COPS7B (COP9 signalosome subunit 7B)
- POLD4 (DNA polymerase delta 4, accessory subunit)
- ZNF862 (zinc finger protein 862)
- ZSCAN2 (zinc finger and SCAN domain containing 2)
- OXCT1 (3-oxoacid CoA-transferase 1)
- AKT3 (AKT serine/threonine kinase 3)
- MIA2 (MIA SH3 domain ER export factor 2)
- ASAP2 (ArfGAP with SH3 domain, ankyrin repeat and PH domain 2)
- ABCE1 (ATP binding cassette subfamily E member 1)
- ITGB4 (integrin subunit beta 4)
- HOOK2 (hook microtubule tethering protein 2)
- BAD (BCL2 associated agonist of cell death)
- DNMT1 (DNA methyltransferase 1)
- CLU (clusterin)
- SFRP1 (secreted frizzled related protein 1)
- MMP1 (matrix metallopeptidase 1)
- MVB12B (multivesicular body subunit 12B)
- ARHGAP28 (Rho GTPase activating protein 28)
- CRYZ (crystallin zeta)
- ABHD6 (abhydrolase domain containing 6, acylglycerol lipase)

Gene set: CPC009 VCAP 6H-sb 205607-10.0
